Set: BRD-K07152092
Species: Homo sapiens
Database: Harmonizome dataset LINCS L1000 CMAP Chemical Perturbation Consensus Signatures
Set type: small molecule perturbation
Association: gene-small molecule associations by differential expression of gene following small molecule perturbation
Measurement: gene expression by L1000 assay

Increased expression (282):
DNAH6, PRODH, API5, EFHD1, NCR2, XAF1, IFT88, DNAAF1, CEP250, SLC2A10, SEC62, KATNIP, CCR1, PTPRT, HERC5, BMPR2, DCT, RIPK4, RAD54L2, NBPF10, MYB, ADAM20, ALDH1L1, EPHB4, RAB3D,
CAPN10, PROP1, DRC4, EXT1, HSP90B2P, INA, SP100, HSF1, SUPT5H, HMGB1, HIPK2, MS4A1, SMARCD2, GNB3, LENEP, FBXO41, ITGB5, SLC13A4, GSTA3, SDCBP, ZIM2, SIM2, NCAPD2, MGP, INPPL1,
CAMKV, WASF3, REEP2, CELSR1, TPD52, JAK3, CCT8, TYR, CD4, BMX, KMO, HABP2, TUBA4B, TTLL4, VTCN1, TNFSF8, EIF4G1, ST8SIA4, SUPT20H, SPANXD, GATM, DSG2, CYP2D7, PMEL, GPSM3,
PRR11, GLOD4, SCD5, LIG1, CCNO, SEC24B, CAMK2B, NSUN5, ANKRD36, P2RX7, CBS, USP13, HRK, LRRC8D, CD40LG, DNAI1, MAT1A, MS4A6A, SERHL2, KCNA3, SETX, PON1, STK25, CCNP, AKAP9,
RIGI, C1orf35, SIGLEC9, CYP2E1, CLXN, DIPK2B, AMBRA1, TSNAXIP1, PRR14, SDC3, SH2B2, MUS81, SPAG8, CLEC4M, CTSD, SLC1A2, AMT, EPHB6, CXCR5, IFNB1, ART1, SLC38A1, SHFL, PTPRK, GABRB1,
ANGPTL3, GDF3, TEKT2, SLC7A7, WASHC5, SLC22A14, SOX10, PPFIA2, PRDM12, IFNA21, SMARCA5, GM2A, ATP2A3, DCAF7, ATP2B2, CYP4F11, HDAC6, IRAG2, PRKG2, ABCA4, CACNB1, HAO1, DENND1C, FAM184A, CD37,
PSMD1, KCNE2, CEP55, ZNF395, SLC27A6, MYOC, INTS1, CBR1, CHST4, CCT3, GMIP, SLC16A6, TDO2, SYN1, SLC26A6, ERBB4, PRAMEF11, TNFSF10, ABCB8, PCNT, AVPR1B, N4BP2L1, BARX2, PILRA, LDB3,
ZBBX, PIK3R5, CUL1, UPB1, IFIT1, AEBP1, SGK2, RECQL4, DNAH7, ZNF281, OPLAH, ERBIN, SLC29A2, CLCN7, RPGR, ZNF638, ZC3H13, MUC4, BHMT, PODNL1, ZKSCAN1, ARL6IP5, RNASE6, PDE4DIP, ITIH4,
HPX, MAP3K19, BLMH, MAPK8, IER5, PKMYT1, AP5Z1, SNF8, TDRD12, TMED9, GNG3, MEGF6, EDA2R, AKAP6, SELL, RAB26, RSRC1, TNRC6B, TRIP6, C11orf16, SIRT6, HSP90AA1, PUM1, IL23A, IFI16,
TULP4, YWHAE, TAPT1, SLC13A3, SLC45A2, RNF115, PILRB, IK, CPN1, INSIG1, FBXL6, SYPL1, ZNF106, CYP27A1, PAQR6, ANKMY1, FRY, DCAF15, SLC6A1, ADH1A, TNK2, PTAFR, KLC2, CBFA2T2, KRT15,
GHRH, GPR31, CAMK2G, HIP1R, PPP1R17, SLC6A16, PCDH17, TTN, H1-3, PEX2, FBXW12, FXYD3, GNAO1, CPNE7, KCNC1, PTENP1, CRYL1, NIPBL, FTCD, SF3B2, H1-4, TSGA10, GBA3, JAG2, PPIG,
IFIT3, SCNN1G, SLC11A1, CFAP298, CGREF1, CPSF7, LUZP4

Decreased expression (338):
BAG5, LAMA3, PJA1, BDKRB1, SLC30A10, TBXA2R, GP5, ZNF639, TAS2R9, ZNF197, PSPH, USP46, TRH, HDAC4, ADRA2A, STK32B, MAPK13, MCF2L2, TXK, KERA, GLRX5, IL26, MATN3, SYNCRIP, MAGEB3,
SEC61A2, CCL2, SNRPB, RASAL2, SART3, POP5, DRC8, CD177, FBXO22, ATG101, SOCS5, CENPQ, CRIP1, SLC10A3, IL21R, OR2B2, MAP4K3, ZNF157, GID4, SLC35F5, TMED2, POGLUT1, KLK12, PSMD7, DENR,
MAP2K5, CMC2, RPL23AP7, SHB, PIH1D1, ZNF410, SNX24, QTMAN, TNN, PI4K2A, AIPL1, PPP2R2B, ATP6V0A2, TAS2R16, BPNT1, TPH1, CLCC1, GINS3, ATF1, HEATR3, RIC8B, HOMER2, LY6G6C, VPS50, ACOX3,
KRT37, EXOG, PPP1R11, DHFRP3, IRF1, LPAR4, CCDC121, TBCCD1, TGM1, RBL1, ODAM, LAMA2, FGF3, DCAF17, RFTN1, LYRM1, GPC3, MEOX2, TMEM165, MTCH1, MSANTD2, KNL1, RPP40, MED13L, GPR85,
ZNF493, PPP3CC, DDO, UPK3A, NEU2, SMIM7, NIN, DHX15, STX18, TSFM, SCRN3, C9orf40, RRP15, ALDH7A1, TMEM254, OR3A2, ZBED2, NDUFAF4, FAM3A, CILK1, MCUR1, CCNE2, MAP1LC3C, FBXO4, TAS2R10,
THNSL1, SCN11A, GFPT2, POLR3B, TDG, ZCCHC4, ADAMTSL2, EXO5, PIGG, CENPI, THPO, RFC5, TNIP2, ZNF813, TIMM8A, RAB33B, EBF2, OTOR, ZNF234, WWTR1, EIF2B1, RXYLT1, COPS3, NUDT4, HIGD1B,
CHRNB4, INPP4A, SAMD4A, SCN9A, DDX52, APC, SMIM2, CPLX2, OR2F2, MAP4K5, ALOX12B, NCR1, PLCXD1, RNF5, TAC1, ZSCAN5A, ASPSCR1, GRWD1, EXOSC1, AGBL3, VSIG10, COX6A1, ZC3H14, TMA16, MTERF3,
BPESC1, EIF4E, BAIAP2L2, NYX, UBL4A, TRAPPC2L, KPNA5, CDKAL1, TMX2, C10orf88, RAB40A, TRPC5, MCTS1, PAIP1, NACA2, PIGK, PITX2, GYPA, OPA3, NME8, CTAGE1, TSEN2, DEFB4A, PAPPA2, PDPN,
SPTLC1, FZD1, FAM204A, RAN, MCF2, CPB1, APOBEC3B, DYNC2LI1, MSX2, ZNF484, MORC1, RABEPK, VGLL3, TIPIN, H2BC11, WDCP, SUPT7L, TFB2M, FBXO5, PLS1, CTNNA2, GUF1, ZBED8, MSL3, SUB1,
GPN3, BMP2, FOXE1, CEP290, ANO10, IDH3B, SPO11, MPG, THAP9, ZNF770, CD34, MBIP, YIPF4, VBP1, B3GALNT1, ZNF236, ANGPTL2, GUCY1A2, UNC50, LCOR, NPY2R, BBS10, MRPL36, RLIG1, ACADSB,
DTWD1, NOX5, TBC1D19, PDCD2, HDDC2, STX12, CHMP3, TUBGCP4, RNF17, RDH11, CDYL, KARS1, C12orf43, CT62, DAD1, CDCA4, ZNF202, CFAP68, DCLRE1B, APOO, STXBP2, TRPC4, SLCO5A1, IMPG1, TWF1,
ANKRD36BP2, MTMR8, MAGEC2, METTL2B, GOLT1B, ARG2, OLFML3, EIF5A2, SIK2, SMC5, BTBD7, KLHL20, TSPAN15, EFCAB11, HK2, SCGB1D1, DHRS7B, SLC13A1, PRKCQ, LAGE3, ZNF423, GYPE, NABP1, MYL6, SLC25A31,
GREM2, CEP295, AKAP8L, SSTR2, KLRC3, COX10, CDH9, MTNAP1, TTBK2, VKORC1, DBR1, PKNOX1, MROH9, UTP14A, CYP24A1, RAB9BP1, TMEM106C, COX11, MMP16, SEC22A, DENND5A, SNHG20, TLK2, GAP43, PHF14,
SLC2A1, SPAG7, ZNF140, ZNF184, WDR48, CLCN5, U2AF2, TRMT61A, ZNF468, CRY1, ZNF143, RNF167, HERC4
